# BRD-K64890080_BI-2536_HA1E_24_h_0.04_um

Organism: Homo sapiens
Source: Harmonizome dataset LINCS L1000 CMAP Signatures of Differentially Expressed Genes for Small Molecules
Set type: small molecule perturbation
Association: gene-small molecule associations by differential expression of gene following small molecule perturbation
Measurement: gene expression by L1000 assay

Increased expression (71):
1060P11.3 ABCC4 ABCG1 ALOX5AP ANXA1 ATP5IF1 AURKA BMP7 CCND2 CEMIP CHI3L1 CIAO3 CLCA1 CLEC2B CLGN CXADR CYP3A5 DKK3 FAM169A FBN2 G0S2 H1-2 H2AC6 H2AC8 H2BC12
H2BC5 H2BC8 H2BC9 HSPH1 ID1 IL13RA2 ITGA6 KCTD12 KIF14 LAMB1 LCN2 LYN LYPD1 MACROH2A1 MMP10 MUC2 NARF NELL2 NMU NTS PARP8 PAX8 PHLDA1 PNMA8A PRKAR2B
RAB31 RARRES1 RGCC RGS2 S100A12 S100A8 S100A9 SERPINE2 SLC2A5 SLPI SNX10 SORL1 SPON1 STAR TERT TFF1 THEMIS2 TNIK TOB1 TSPAN13 VNN1

Decreased expression (115):
- PLN (phospholamban)
- TUFT1 (tuftelin 1)
- EIF5A (eukaryotic translation initiation factor 5A)
- LDLR (low density lipoprotein receptor)
- COL14A1 (collagen type XIV alpha 1 chain)
- MCM7 (minichromosome maintenance complex component 7)
- RRM2 (ribonucleotide reductase regulatory subunit M2)
- CXCL10 (C-X-C motif chemokine ligand 10)
- EGF (epidermal growth factor)
- DPT (dermatopontin)
- OLFML3 (olfactomedin like 3)
- IRF1 (interferon regulatory factor 1)
- OLFML2A (olfactomedin like 2A)
- CYB5A (cytochrome b5 type A)
- DCN (decorin)
- PPP1R12B (protein phosphatase 1 regulatory subunit 12B)
- CBR3 (carbonyl reductase 3)
- MCM6 (minichromosome maintenance complex component 6)
- KCNE4 (potassium voltage-gated channel subfamily E regulatory subunit 4)
- MCM5 (minichromosome maintenance complex component 5)
- SQLE (squalene epoxidase)
- MYC (MYC proto-oncogene, bHLH transcription factor)
- IL32 (interleukin 32)
- CXCL13 (C-X-C motif chemokine ligand 13)
- SUCLG2 (succinate-CoA ligase GDP-forming subunit beta)
- TSPAN8 (tetraspanin 8)
- NFKBIA (NFKB inhibitor alpha)
- RAB25 (RAB25, member RAS oncogene family)
- IMPA2 (inositol monophosphatase 2)
- CCL8 (C-C motif chemokine ligand 8)
- ZWINT (ZW10 interacting kinetochore protein)
- COL3A1 (collagen type III alpha 1 chain)
- EGLN3 (egl-9 family hypoxia inducible factor 3)
- SOX4 (SRY-box transcription factor 4)
- TOPBP1 (DNA topoisomerase II binding protein 1)
- NDN (necdin, MAGE family member)
- RNASE1 (ribonuclease A family member 1, pancreatic)
- CFLAR (CASP8 and FADD like apoptosis regulator)
- TMSB15A (thymosin beta 15A)
- TMPO (thymopoietin)
- GADD45B (growth arrest and DNA damage inducible beta)
- NFIB (nuclear factor I B)
- SERPINB2 (serpin family B member 2)
- VCAM1 (vascular cell adhesion molecule 1)
- DDT (D-dopachrome tautomerase)
- HMGCS1 (3-hydroxy-3-methylglutaryl-CoA synthase 1)
- EGR2 (early growth response 2)
- TACSTD2 (tumor associated calcium signal transducer 2)
- SELE (selectin E)
- COL1A1 (collagen type I alpha 1 chain)
- SLC7A1 (solute carrier family 7 member 1)
- CH25H (cholesterol 25-hydroxylase)
- COL5A1 (collagen type V alpha 1 chain)
- SLC24A3 (solute carrier family 24 member 3)
- SLURP1 (secreted LY6/PLAUR domain containing 1)
- TNFAIP2 (TNF alpha induced protein 2)
- NREP (neuronal regeneration related protein)
- DEPP1 (DEPP autophagy regulator 1)
- HPGD (15-hydroxyprostaglandin dehydrogenase)
- TRIM16 (tripartite motif containing 16)
- ITM2A (integral membrane protein 2A)
- MTHFD2 (methylenetetrahydrofolate dehydrogenase (NADP+ dependent) 2, methenyltetrahydrofolate cyclohydrolase)
- CRIP1 (cysteine rich protein 1)
- DPYSL2 (dihydropyrimidinase like 2)
- IGFBP5 (insulin like growth factor binding protein 5)
- RNASE4 (ribonuclease A family member 4)
- P4HA2 (prolyl 4-hydroxylase subunit alpha 2)
- CXCL9 (C-X-C motif chemokine ligand 9)
- KLF6 (KLF transcription factor 6)
- MAPT (microtubule associated protein tau)
- PTGER3 (prostaglandin E receptor 3)
- ANK2 (ankyrin 2)
- EMP1 (epithelial membrane protein 1)
- ICAM1 (intercellular adhesion molecule 1)
- SFN (stratifin)
- CCL19 (C-C motif chemokine ligand 19)
- IDH2 (isocitrate dehydrogenase (NADP(+)) 2)
- RGS4 (regulator of G protein signaling 4)
- ATP1B1 (ATPase Na+/K+ transporting subunit beta 1)
- PPIF (peptidylprolyl isomerase F)
- GADD45A (growth arrest and DNA damage inducible alpha)
- CYP1B1 (cytochrome P450 family 1 subfamily B member 1)
- CNN1 (calponin 1)
- SH3YL1 (SH3 and SYLF domain containing 1)
- CCNE2 (cyclin E2)
- SCD (stearoyl-CoA desaturase)
- IGFBP3 (insulin like growth factor binding protein 3)
- AK4 (adenylate kinase 4)
- ARID5B (AT-rich interaction domain 5B)
- LRIG1 (leucine rich repeats and immunoglobulin like domains 1)
- APOD (apolipoprotein D)
- EDN1 (endothelin 1)
- INSIG1 (insulin induced gene 1)
- TNS1 (tensin 1)
- FMO2 (flavin containing dimethylaniline monoxygenase 2)
- SEMA3C (semaphorin 3C)
- CYTH1 (cytohesin 1)
- CDK1 (cyclin dependent kinase 1)
- PPP1R3C (protein phosphatase 1 regulatory subunit 3C)
- PYCR1 (pyrroline-5-carboxylate reductase 1)
- WEE1 (WEE1 G2 checkpoint kinase)
- FIS1 (fission, mitochondrial 1)
- PIM1 (Pim-1 proto-oncogene, serine/threonine kinase)
- CA12 (carbonic anhydrase 12)
- LUM (lumican)
- HMOX1 (heme oxygenase 1)
- HOPX (HOP homeobox)
- DHCR7 (7-dehydrocholesterol reductase)
- TMEM97 (transmembrane protein 97)
- SIAH2 (siah E3 ubiquitin protein ligase 2)
- POSTN (periostin)
- PRSS23 (serine protease 23)
- MSMO1 (methylsterol monooxygenase 1)
- CCL2 (C-C motif chemokine ligand 2)
- TNFAIP3 (TNF alpha induced protein 3)
